Set: Doxorubicin (hydrochloride)_SW48
Species: Homo sapiens
Database: Harmonizome dataset Tahoe Therapeutics Tahoe 100M Perturbation Atlas
Description: Doxorubicin (hydrochloride) perturbation in SW48 cell line (Tahoe Therapeutics)
Set type: drug perturbation
Association: gene-drug perturbation associations by differential expression of gene following drug perturbation
Measurement: gene expression by RNA-seq

Increased expression (100):
- POLR2A (RNA polymerase II subunit A)
- EEF2 (eukaryotic translation elongation factor 2)
- P4HA1 (prolyl 4-hydroxylase subunit alpha 1)
- KDM6A (lysine demethylase 6A)
- DSCAM (DS cell adhesion molecule)
- HSP90AB1 (heat shock protein 90 alpha family class B member 1)
- ARID4B (AT-rich interaction domain 4B)
- CD36 (CD36 molecule (CD36 blood group))
- OGA (O-GlcNAcase)
- ARIH1 (ariadne RBR E3 ubiquitin protein ligase 1)
- PPFIBP1 (PPFIB scaffold protein 1)
- TOP1 (DNA topoisomerase I)
- KDM3A (lysine demethylase 3A)
- KMT2C (lysine methyltransferase 2C)
- BBX (BBX high mobility group box domain containing)
- PUM1 (pumilio RNA binding family member 1)
- TNFRSF10B (TNF receptor superfamily member 10b)
- TFRC (transferrin receptor)
- MDM2 (MDM2 proto-oncogene)
- PCBP2 (poly(rC) binding protein 2)
- DYNC1H1 (dynein cytoplasmic 1 heavy chain 1)
- PPP2R5E (protein phosphatase 2 regulatory subunit B'epsilon)
- PIK3C2A (phosphatidylinositol-4-phosphate 3-kinase catalytic subunit type 2 alpha)
- NEK7 (NIMA related kinase 7)
- NUP58 (nucleoporin 58)
- SERINC5 (serine incorporator 5)
- OXR1 (oxidation resistance 1)
- STRN3 (striatin 3)
- PKM (pyruvate kinase M1/2)
- DIAPH1 (diaphanous related formin 1)
- EEF1A1 (eukaryotic translation elongation factor 1 alpha 1)
- WAC (WW domain containing adaptor with coiled-coil)
- COG5 (component of oligomeric golgi complex 5)
- EPS8 (EGFR pathway substrate 8, signaling adaptor)
- EIF4G2 (eukaryotic translation initiation factor 4 gamma 2)
- NAMPT (nicotinamide phosphoribosyltransferase)
- XPO1 (exportin 1)
- CANX (calnexin)
- PDE4B (phosphodiesterase 4B)
- HELZ (helicase with zinc finger)
- EPB41L2 (erythrocyte membrane protein band 4.1 like 2)
- MGAT5 (alpha-1,6-mannosylglycoprotein 6-beta-N-acetylglucosaminyltransferase)
- DSPP (dentin sialophosphoprotein)
- RELCH (RAB11 binding and LisH domain, coiled-coil and HEAT repeat containing)
- FLNA (filamin A)
- PDIA3 (protein disulfide isomerase family A member 3)
- SPAG9 (sperm associated antigen 9)
- NAP1L1 (nucleosome assembly protein 1 like 1)
- APP (amyloid beta precursor protein)
- EPHA4 (EPH receptor A4)
- RBPJ (recombination signal binding protein for immunoglobulin kappa J region)
- ANKRD11 (ankyrin repeat domain 11)
- ERO1A (endoplasmic reticulum oxidoreductase 1 alpha)
- ZMYM2 (zinc finger MYM-type containing 2)
- PDLIM5 (PDZ and LIM domain 5)
- TAF1D (TATA-box binding protein associated factor, RNA polymerase I subunit D)
- RUNX2 (RUNX family transcription factor 2)
- ARL15 (ARF like GTPase 15)
- HSPA8 (heat shock protein family A (Hsp70) member 8)
- YTHDC1 (YTH N6-methyladenosine RNA binding protein C1)
- CCNL1 (cyclin L1)
- ZFAND3 (zinc finger AN1-type containing 3)
- WDR43 (WD repeat domain 43)
- RPL3 (ribosomal protein L3)
- PABPC1 (poly(A) binding protein cytoplasmic 1)
- OSBPL3 (oxysterol binding protein like 3)
- MLEC (malectin)
- ANXA4 (annexin A4)
- BTAF1 (B-TFIID TATA-box binding protein associated factor 1)
- TRPC4AP (transient receptor potential cation channel subfamily C member 4 associated protein)
- CSNK1G1 (casein kinase 1 gamma 1)
- NFAT5 (nuclear factor of activated T cells 5)
- PPP4R3A (protein phosphatase 4 regulatory subunit 3A)
- NCKAP1 (NCK associated protein 1)
- SLMAP (sarcolemma associated protein)
- MANBA (mannosidase beta)
- ARL6IP1 (ARL6 interacting reticulophagy regulator 1)
- MED13L (mediator complex subunit 13L)
- BAZ1A (bromodomain adjacent to zinc finger domain 1A)
- HNRNPA1 (heterogeneous nuclear ribonucleoprotein A1)
- DDB2 (damage specific DNA binding protein 2)
- OLA1 (Obg like ATPase 1)
- SQSTM1 (sequestosome 1)
- UBE2H (ubiquitin conjugating enzyme E2 H)
- CD46 (CD46 molecule)
- CDK19 (cyclin dependent kinase 19)
- PSMD14 (proteasome 26S subunit, non-ATPase 14)
- CNOT1 (CCR4-NOT transcription complex subunit 1)
- MED13 (mediator complex subunit 13)
- UBR5 (ubiquitin protein ligase E3 component n-recognin 5)
- TNPO1 (transportin 1)
- HSP90B1 (heat shock protein 90 beta family member 1)
- NCOA2 (nuclear receptor coactivator 2)
- ELL2 (elongation factor for RNA polymerase II 2)
- FBXL20 (F-box and leucine rich repeat protein 20)
- TEAD1 (TEA domain transcription factor 1)
- USP9X (ubiquitin specific peptidase 9 X-linked)
- RSRP1 (arginine and serine rich protein 1)
- SEPTIN7 (septin 7)
- NFKB1 (nuclear factor kappa B subunit 1)

Decreased expression (100):
ACTG1, PTMA, CD55, HSP90AA1, EGR1, TMSB10, IER3, IMMP2L, RPL35A, AREG, RCOR1, GAPDH, FHIT, HMGA2, EGFR, RAD51B, TPT1, LAMB3, PHLDA1, LAMA4, ZFP36L1, FERMT1, LOC102724023, SLC2A1, RPL9,
RPS24, MT2A, RBM25, FRAS1, EZR, SERPINB1, RPL34, CCSER1, S100A10, VCL, KLK10, EFNB2, AKAP12, ITGA2, DOCK5, RPS19, EMP1, SGPP2, FLOT1, RPL23, RPL26, AKAP13, NAALADL2, NTSR1, TNS3,
POTEF, RPL19, RPLP1, RPS13, S100A6, RPL31, LRRFIP1, RPS27A, FHL2, IGFBP3, KRT18, GPRC5A, RPS3, HMGA1, CMSS1, RPS29, RPS6, FOSL1, CENPF, RPS8, RPS14, SERBP1, LRP8, EIF4G3, S100A9,
ITGB1, SLC7A1, RPL36, RPL12, BMP4, RPLP2, CDK13, CREB5, ANXA1, PHF14, SGMS2, S100A11, FTL, SLCO1B3-SLCO1B7, LPP, MT1X, PPP3CA, RPS17, NDRG1, EIF5B, ITPKC, LMNA, ATF4, GATAD2A, CLCF1
